CRCGN010_HEPG2_24H:M13
Homo sapiens, Harmonizome dataset Carcinogenome Chemical Perturbation Carcinogenicity Signatures

isoniazid 40.2 um perturbation at 24 h in HEPG2 (Carcinogenome)

Set type: small molecule perturbation
Association: gene-small molecule perturbation associations by differential expression of gene following small molecule perturbation
Measurement: gene expression by L1000 assay

Increased expression (173):
MLLT11, MAP7, ANO10, PPARG, NOTCH1, RPP38, RPL39L, P4HTM, CSK, SUV39H1, CYCS, LCN2, PPP1R13B, AXIN1, HDGFL3, CBR3, MINDY1, E2F2, CIAO3, ST3GAL5, LSR, GATA3, CCL2, DYNLT3, ABCC5,
CXCL2, RFNG, TIMM17B, ZFP36, OXCT1, TAC4, EPN2, JADE2, SMARCD2, BAALC, NFATC4, ADGRG1, GPER1, MRPL42, ZBTB35, GNAI1, INSIG1, TBXA2R, SLC14A1, GRB10, PLBD1, NPRL3, HLA-DRA, TIAM1, THAP11,
CGGBP1, CAVIN2, UPK1A, TRH, EGF, PPP2R3C, SCAND1, CHN1, GSK3B, CEL, FZD7, PTX3, NXPH3, EAPP, ANGPT1, LYPD3, ECM1, TJP2, SLC22A11, GRWD1, F13A1, TNIP1, EPHA3, RALY, UGGT2,
KCNJ15, SLC6A12, TMPRSS11E, CCNH, GLTP, SPRR3, PARP1, MSX2, UBA7, TFE3, SHMT1, NCOA4, LRP2, MAPK7, MTERF3, ACY1, ECD, AP1B1, ADH5, CRTAP, RAP2C, DYRK3, SH2D4A, P2RX1, CCNE2,
NKX2-5, TEX10, ALDH3B2, CCNK, EFHD2, DCK, ALDOB, BLVRB, SETMAR, DNASE1, ACE2, RAB26, NEBL, OLIG2, PER1, PPP4R1, ZNF35, ZNF764, ORMDL2, SDF2, RTN4, EHD3, SYTL2, TMUB2, RAB25,
SERPINI1, ITGA9, DDX6, RHBG, HAT1, TGM3, POLDIP2, PRR15L, FAR2, STAU2, SRGN, DKK1, TTI2, ENDOU, CT55, SNED1, ST6GALNAC2, MEPCE, ECHDC3, TRPM3, RBM10, ZNF747, ZNF84, DGKI, S100A2,
HMOX1, RAP1GAP2, RHOT2, DAO, TRPS1, AAR2, SSTR4, SMAGP, REPS2, POLR2I, UPK2, ABHD5, TMEM39B, ITPKC, CTRL, PXMP2, MCL1, ID3, TIMM22, ACSS3, GREB1L, COX6B1, PDE7B

Decreased expression (120):
- PCNA (proliferating cell nuclear antigen)
- IARS2 (isoleucyl-tRNA synthetase 2, mitochondrial)
- OXA1L (OXA1L mitochondrial inner membrane insertase)
- SLC7A5 (solute carrier family 7 member 5)
- TRIB3 (tribbles pseudokinase 3)
- NGRN (neugrin, neurite outgrowth associated)
- CHMP4B (charged multivesicular body protein 4B)
- KDM3A (lysine demethylase 3A)
- KTN1 (kinectin 1)
- LOC124907782 (dual specificity protein phosphatase 22)
- ADI1 (acireductone dioxygenase 1)
- CCNB2 (cyclin B2)
- RPN1 (ribophorin I)
- B4GAT1 (beta-1,4-glucuronyltransferase 1)
- PLK1 (polo like kinase 1)
- CCNB1 (cyclin B1)
- HSD17B11 (hydroxysteroid 17-beta dehydrogenase 11)
- CASP3 (caspase 3)
- TLCD3A (TLC domain containing 3A)
- CPSF4 (cleavage and polyadenylation specific factor 4)
- HYOU1 (hypoxia up-regulated 1)
- CASP7 (caspase 7)
- LRPAP1 (LDL receptor related protein associated protein 1)
- PRPF4 (pre-mRNA splicing tri-snRNP complex factor PRPF4)
- SYNE2 (spectrin repeat containing nuclear envelope protein 2)
- RFC2 (replication factor C subunit 2)
- TLE1 (TLE family member 1, transcriptional corepressor)
- CAB39 (calcium binding protein 39)
- PPOX (protoporphyrinogen oxidase)
- MAPK13 (mitogen-activated protein kinase 13)
- IDH1 (isocitrate dehydrogenase (NADP(+)) 1)
- SUMF2 (sulfatase modifying factor 2)
- CPNE3 (copine 3)
- PLA1A (phospholipase A1 member A)
- HIF1A (hypoxia inducible factor 1 subunit alpha)
- COL9A2 (collagen type IX alpha 2 chain)
- RTN3 (reticulon 3)
- PKIG (cAMP-dependent protein kinase inhibitor gamma)
- ATG16L1 (autophagy related 16 like 1)
- SQSTM1 (sequestosome 1)
- FIS1 (fission, mitochondrial 1)
- CHEK1 (checkpoint kinase 1)
- SATB1 (SATB homeobox 1)
- ACAA1 (acetyl-CoA acyltransferase 1)
- TIGAR (TP53 induced glycolysis regulatory phosphatase)
- TRIM44 (TRIM family member 44)
- LSM5 (LSM5 homolog, U6 small nuclear RNA and mRNA degradation associated)
- FBXO7 (F-box protein 7)
- RNPEP (arginyl aminopeptidase)
- RAI14 (retinoic acid induced 14)
- KLHDC3 (kelch domain containing 3)
- TGFB2 (transforming growth factor beta 2)
- FKBP3 (FKBP prolyl isomerase 3)
- DCAF6 (DDB1 and CUL4 associated factor 6)
- STT3A (STT3 oligosaccharyltransferase complex catalytic subunit A)
- CLIP2 (CAP-Gly domain containing linker protein 2)
- WDR46 (WD repeat domain 46)
- GDPD5 (glycerophosphodiester phosphodiesterase domain containing 5)
- SHB (SH2 domain containing adaptor protein B)
- COPG1 (coat protein complex I subunit gamma 1)
- ADORA2B (adenosine A2b receptor)
- DEGS1 (delta 4-desaturase, sphingolipid 1)
- LSM4 (LSM4 homolog, U6 small nuclear RNA and mRNA degradation associated)
- TIMCC (TIM double twin CX3C motif chaperone)
- PLAAT3 (phospholipase A and acyltransferase 3)
- KCTD14 (potassium channel tetramerization domain containing 14)
- KDELR1 (KDEL endoplasmic reticulum protein retention receptor 1)
- TICAM1 (TIR domain containing adaptor molecule 1)
- CCT6A (chaperonin containing TCP1 subunit 6A)
- CDKN2B (cyclin dependent kinase inhibitor 2B)
- TSPAN14 (tetraspanin 14)
- SSR1 (signal sequence receptor subunit 1)
- STEAP3 (STEAP3 metalloreductase)
- NEO1 (neogenin 1)
- MYC (MYC proto-oncogene, bHLH transcription factor)
- ABCF3 (ATP binding cassette subfamily F member 3)
- B4GALT3 (beta-1,4-galactosyltransferase 3)
- DDTL (D-dopachrome tautomerase like)
- DDRGK1 (DDRGK domain containing 1)
- SMC4 (structural maintenance of chromosomes 4)
- NAA16 (N-alpha-acetyltransferase 16, NatA auxiliary subunit)
- GTPBP8 (GTP binding protein 8)
- ATG14 (autophagy related 14)
- TMEM214 (transmembrane protein 214)
- RSU1 (Ras suppressor protein 1)
- RBP1 (retinol binding protein 1)
- DNAJC5 (DnaJ heat shock protein family (Hsp40) member C5)
- NAT10 (N-acetyltransferase 10)
- B4GALT2 (beta-1,4-galactosyltransferase 2)
- TESK2 (testis associated actin remodelling kinase 2)
- SMIM29 (small integral membrane protein 29)
- ARHGAP17 (Rho GTPase activating protein 17)
- HSD17B12 (hydroxysteroid 17-beta dehydrogenase 12)
- NME3 (NME/NM23 nucleoside diphosphate kinase 3)
- ALG8 (ALG8 alpha-1,3-glucosyltransferase)
- KIF14 (kinesin family member 14)
- PLCXD1 (phosphatidylinositol specific phospholipase C X domain containing 1)
- CYBA (cytochrome b-245 alpha chain)
- KLHL21 (kelch like family member 21)
- NXF3 (nuclear RNA export factor 3)
- RTCA (RNA 3'-terminal phosphate cyclase)
- SSRP1 (structure specific recognition protein 1)
- ZNF74 (zinc finger protein 74)
- RNF144A (ring finger protein 144A)
- CSTF3 (cleavage stimulation factor subunit 3)
- HOXD1 (homeobox D1)
- GTF2F2 (general transcription factor IIF subunit 2)
- SAC3D1 (SAC3 domain containing 1)
- SDHAF3 (succinate dehydrogenase complex assembly factor 3)
- COL17A1 (collagen type XVII alpha 1 chain)
- RRP9 (ribosomal RNA processing 9, U3 small nucleolar RNA binding protein)
- LRRC8D (leucine rich repeat containing 8 VRAC subunit D)
- SLC23A1 (solute carrier family 23 member 1)
- TFRC (transferrin receptor)
- ATP8A2 (ATPase phospholipid transporting 8A2)
- SIGMAR1 (sigma receptor chaperone 1)
- BLMH (bleomycin hydrolase)
- LSM6 (LSM6 homolog, U6 small nuclear RNA and mRNA degradation associated)
- ADAP2 (ArfGAP with dual PH domains 2)
- SOX12 (SRY-box transcription factor 12)
